Gene list: MORF4L1
Organism: Homo sapiens
Source: Harmonizome dataset CM4AI KOLF21J CRISPRi Gene Perturbation Atlas
Set type: gene perturbation
Association: gene-gene perturbation associations by differential expression of gene A following perturbation of gene B
Measurement: gene expression by RNA-seq
mortality factor 4 like 1.  (NCBI Entrez Gene Database, 10933)

Increased expression (279):
NTRK2, UCP1, OR2J3, PAX2, CD300A, ASB12, MUSK, ADH1A, FABP4, TNFSF18, GYPE, GYPA, PBOV1, SHCBP1L, SCAPER, CDKN2B, SRL, XPNPEP2, KNDC1, TMEM212, CD274, MAP3K7CL, SEMA6B, SLC46A3, KLRK1,
NXPH3, TTC21A, HGD, GSKIP, TAL2, LYZL6, C11orf87, MANSC4, RHO, ATOH8, ASGR2, SPACA5, FAM110D, TPPP, LOC105378220, ITIH1, ZNF264, NMUR2, WHAMM, GAD1, NPIPA8, TCP11, ASMT, TRPV6, ABCG5,
TNFRSF9, CTTNBP2, OR1L8, MS4A18, TNS4, LCN10, CA11, CD69, F2, DPPA3, SPAG6, SLC22A16, CSNK2A2IP, C3AR1, EIF4H, CAPN9, MYH8, ASB11, KRT86, PKD2L1, CEACAM8, RSPH4A, TMPRSS7, ACSL1, WDR64,
SRPK3, KY, ARX, CIMIP4, WASH8P, DUSP13B, H2BK1, GREP1, H4C14, GARIN6, CPLANE2, CALHM5, GK3, LOC112694756, NARS1, SEPTIN14, OR51M1, LY6K, GCSAM, SCRT2, OR2AT4, ULBP3, IDO2, ANXA10, AXDND1,
CLIP2, CHODL, PCDHA8, PCDHA1, FOXD1, LOC390937, DNAI2, GGACT, PGC, REP15, ATP4B, GATA6, CNTN6, PCDHGC4, PCDHGC3, MOV10L1, ASIC4, NPIPB8, FAM131C, OOSP1, CCR9, C1QL3, SLC22A11, NR4A3, DMTN,
OXGR1, EDN3, MAMDC4, SPATA31A1, CTAGE4, BPIFB1, HOOK3, GOLGA6A, GOLGA6B, WFDC9, TMEM204, SLC52A1, BTN2A2, RNF112, RAB40A, KIF4B, PRSS55, OR1B1, ZNF679, TBPL2, APOH, SPTBN5, KCNK9, RHPN1, MR1,
CT55, NSL1, LAIR1, SPINK9, FAM20A, RGS6, MOBP, GSC2, LY6G6D, TSPAN19, NAT2, LAMB4, ADAM12, SAFB, TMEM255A, STRC, RIIAD1, LY9, ANKRD53, SLC4A1, AKNAD1, CPA2, MAB21L2, NUPR1, COX7B2,
OR52K1, IL40, HRCT1, FBXO40, CHIT1, CTXN1, OCM, CFI, PPP1R3C, MEIOB, CD8B, BCAS1, LOXL4, SGK2, IRX5, ASAH2, LAMP3, KRTAP5-7, PIK3R6, KCNH3, PADI1, TGM5, TAS2R46, KCNK15, TGM4,
SPNS3, SPDYE2B, ZNF319, MAGEA12, GLT6D1, GXYLT1, FXYD2, FZD1, ABHD3, CHTF8, CTAG2, CD180, KLHL41, WAS, FGF6, LCP2, ALOX5AP, CD22, EPX, GHRH, PRRX1, PITX2, RUMY4, TTC33, CACNA1A,
POM121L2, LETM2, SLC19A3, NAPRT, SLC35F6, ZSWIM5, NIFK, RALGAPA2, MPPED1, CHRNA9, DLK1, KCTD2, NAP1L3, MAP3K10, MKI67, EOLA1, RNF152, EGFL8, BTBD17, GSTM3, AFAP1, MN1, SDF2, ALOX12B, RBM42,
USP27X, SEC14L4, CAMKK2, SPMIP8, CENPV, CREM, SNRPC, BLTP3A, NFRKB, RAB26, WSB1, PSENEN, SPRED3, TRIM22, NT5C, FKBP7, MAP9, SLC16A5, SOX6, SYNGAP1, TMEM117, IBTK, RBBP6, TMCC2, SPATA12,
DCPS, PSMD3, OBSL1, LRP3

Decreased expression (126):
TGFB3, KANSL2, SSH3, VPS41, LIPA, BRCC3, WRN, LTBP2, ZNF408, HMGB2, C1orf167, MORF4L1, AMY2B, ZFP2, GBA1, CHRNB4, RAF1, C2orf80, MOGAT1, C8orf48, ADAMTS15, TRIM17, NPPC, NPM3, C1orf50,
FAM167A, SLC5A9, CYP27B1, TNFAIP3, HSF1, FYTTD1, VIL1, PLP2, IGSF23, TPTE2, MYORG, SEPTIN2, CYREN, TMEM242, NFYC, SLC25A34, HLA-G, INKA1, SYT7, TP53I3, AURKC, CMIP, CFAP61, HERC1, AHDC1,
C6orf163, GRK7, AQP3, JSRP1, SRXN1, KCTD21, C19orf44, TEX12, FOXRED1, METTL2A, TK1, FAM131B, PRPS1, SLCO6A1, NECAP2, SEMA4F, PANX2, TTC29, XTBD1, PPIB, PTCD1, SLC39A6, WWP1, EIF2S1, DMKN,
RAB12, LEAP2, CLCN7, ARMCX4, ATP13A3, ARHGAP32, ZNF557, WAC, PXN, ARHGEF35, B3GALNT2, MYBL2, SEMA4G, VSNL1, NUDT16L1, PAPSS2, HRH2, UQCRC2, DCP2, DDX42, MLLT11, PWP2, ABCD4, CRIPT, ZNF195,
HSD17B8, LRRC3, CAPN5, ATP12A, LYNX1, LGR6, CFP, POU3F4, EXOC7, SACK1G, MPP3, ANOS1, FBLN1, ZBTB12, ATP6V1H, REEP1, NRF1, HDDC2, RMI1, SLC44A3, PLIN2, TUBB4B, ZNF154, NAMPT, EGFR,
MTX1
